Gene list: MAMLD1
Species: Homo sapiens
Database: Harmonizome dataset CM4AI KOLF21J CRISPRi Gene Perturbation Atlas
Description: mastermind-like domain containing 1. This gene encodes a mastermind-like domain containing protein. This protein may function as a transcriptional co-activator. Mutations in this gene are the cause of X-linked hypospadias type 2. Alternate splicing results in multiple transcript variants. [provided by RefSeq, Apr 2010] (NCBI Entrez Gene Database, 10046)
Set type: gene perturbation
Association: gene-gene perturbation associations by differential expression of gene A following perturbation of gene B
Measurement: gene expression by RNA-seq

Increased expression (253):
OR2A1 BHLHE22 BLK OR10A2 LMO1 PAX6 APOA2 TYRP1 GFAP OLIG1 TAS2R1 HORMAD1 HGF TMEM176B RGS9BP TBX20 SLFN11 PDE6A HTR6 PARP3 MAP3K7CL IZUMO3 IGFL4 IL22RA1 TNIP3
TRIM77 UNC45B NMUR1 HIC1 TDO2 KRTAP5-2 FGF7 BTBD16 HRG GRM6 MAFA CD3D CHRNB3 TMC3 GALR3 RFPL3 BIRC3 C3orf22 CACNG1 KCNE2 CD68 SPDYE11 OC90 MUC22 ATOH1
PSD2 LRRC8C-DT DEPP1 TMEM275 ASDURF EPOP GGTA1 MCHR1 CD300LF VN1R2 SPI1 FMOD GASK1B AJM1 KASH5 IRF2-DT C1orf232 SMIM45 LY6L MUCL3 SEPTIN12 TENT5D GARIN5B GARIN6 SPATA46
PDF ANO3 LMNTD1 C1QL2 DMBX1 C1orf162 OR2A12 LRIT3 OR2AT4 OR4F3 ANXA10 NXPE1 TRIM60 CACNG2 C7 ACE2 PROX2 ACSL5 SLC25A2 TTR ZNF705D PRDM6 MROH5 CCDC42 LTK
SOAT2 PCDHA2 ANKRD30A HUS1B PTPN20 DKK4 POF1B CTXN3 CERKL CYP2D6 ITGB3 TF C18orf63 HTR1B AGAP2 SIGLEC15 ZNF132 KCNK3 LRRC43 APOD SPATA9 ZNF843 CDRT15L2 CD52 KCNF1
SPINK9 TRADD CGB2 CCL15 ADAM2 WFDC9 KLF2 IL40 COMP TEKT5 ANKRD63 CHI3L2 NRIP2 CTAGE4 MBOAT4 ITGA8 CNGB1 FOXP3 GRAPL CXorf58 ASAH2 ADAM12 IL26 LAMP3 CLCNKB
PTPN7 CAMKK2 ASCL2 KIF12 TMEM88 KCNK16 GJC2 ZPLD1 C1orf185 TMEM86A RHAG PSG3 RBBP8NL TBPL2 HEMGN C9orf50 MST1 LCP2 SERPINB8 NKX6-2 HPRT1 COL9A2 ALKAL1 ERBIN ENTREP1
IP6K1 CEP20 LCP1 GSS AHDC1 VCF1 LY96 SHISA3 RPS9 ABCA13 CABP4 ERFE ANP32E SEMA6A FOS SNX7 HMCES STX10 EIF2D OVOL3 C17orf113 PAK1IP1 SYNGR2 GALNT10 RPRD1B
MTRF1 LRRC66 UBE2L3 ADGRG3 PARP15 EMC6 SPDYE5 DNMT1 OPCML GPR180 DOK1 RBM34 CTTNBP2NL EDRF1 DEDD2 DYNC2LI1 ZMPSTE24 PPP2R5E WDR81 TMOD2 CNTROB DMAC2L ISCU USO1 RIOX1
SPOP EMP2 PARP9 JUN TEKTIP1 GPAA1 PTX3 INSYN1 PLAU SPOCD1 TIE1 IDO2 CD101 SSUH2 UPK3A TDRD1 TFB2M ABCB6 MTMR12 TAOK1 NUP98 BRAP C14orf93 PPP1R15B EPRS1
FANCB DNLZ PSD

Decreased expression (100):
- OSBPL7 (oxysterol binding protein like 7)
- AGA (aspartylglucosaminidase)
- DISP2 (dispatched RND transporter family member 2)
- CUL7 (cullin 7)
- KCNJ10 (potassium inwardly rectifying channel subfamily J member 10)
- CGGBP1 (CGG triplet repeat binding protein 1)
- CYP3A7 (cytochrome P450 family 3 subfamily A member 7)
- CARD6 (caspase recruitment domain family member 6)
- PRSS51 (serine protease 51)
- GABRG1 (gamma-aminobutyric acid type A receptor subunit gamma1)
- SHBG (sex hormone binding globulin)
- EPHX2 (epoxide hydrolase 2)
- AKAP14 (A-kinase anchoring protein 14)
- COX7A1 (cytochrome c oxidase subunit 7A1)
- CNDP1 (carnosine dipeptidase 1)
- SGCZ (sarcoglycan zeta)
- FAM161B (FAM161 centrosomal protein B)
- NRSN1 (neurensin 1)
- ASCL3 (achaete-scute family bHLH transcription factor 3)
- KLHL6 (kelch like family member 6)
- PIH1D2 (PIH1 domain containing 2)
- PHLPP1 (PH domain and leucine rich repeat protein phosphatase 1)
- TMOD4 (tropomodulin 4)
- MGAM (maltase-glucoamylase)
- TBC1D3L (TBC1 domain family member 3L)
- CTSO (cathepsin O)
- MINAR2 (membrane integral NOTCH2 associated receptor 2)
- NAT2 (N-acetyltransferase 2)
- TEX46 (testis expressed 46)
- SYNDIG1L (synapse differentiation inducing 1 like)
- POT1 (protection of telomeres 1)
- RNF44 (ring finger protein 44)
- MIEF2 (mitochondrial elongation factor 2)
- GPATCH8 (G-patch domain containing 8)
- ARHGAP10 (Rho GTPase activating protein 10)
- PHKG2 (phosphorylase kinase catalytic subunit gamma 2)
- SERF1A (small EDRK-rich factor 1A)
- NIPAL1 (NIPA like domain containing 1)
- MYT1 (myelin transcription factor 1)
- TFF3 (trefoil factor 3)
- IL15 (interleukin 15)
- PGLYRP1 (peptidoglycan recognition protein 1)
- PSMG1 (proteasome assembly chaperone 1)
- TSBP1 (testis expressed basic protein 1)
- SPATA17 (spermatogenesis associated 17)
- ANO9 (anoctamin 9)
- PCBP4 (poly(rC) binding protein 4)
- NXPH1 (neurexophilin 1)
- NGFR (nerve growth factor receptor)
- IFI27 (interferon alpha inducible protein 27)
- PRR7 (proline rich 7, synaptic)
- GNL3 (G protein nucleolar 3)
- UBTD1 (ubiquitin domain containing 1)
- CYREN (cell cycle regulator of NHEJ)
- ELAVL3 (ELAV like RNA binding protein 3)
- GCNT7 (glucosaminyl (N-acetyl) transferase family member 7)
- CCDC73 (coiled-coil domain containing 73)
- CRTAC1 (cartilage acidic protein 1)
- LAMB2 (laminin subunit beta 2)
- RDX (radixin)
- STK39 (serine/threonine kinase 39)
- MYL11 (myosin light chain 11)
- IGF1 (insulin like growth factor 1)
- CNFN (cornifelin)
- RBM11 (RNA binding motif protein 11)
- SLC7A8 (solute carrier family 7 member 8)
- SRRM1 (serine and arginine repetitive matrix 1)
- TBC1D19 (TBC1 domain family member 19)
- TSGA10IP (testis specific 10 interacting protein)
- C1QTNF7 (C1q and TNF related 7)
- MVK (mevalonate kinase)
- PLEC (plectin)
- ACSL6 (acyl-CoA synthetase long chain family member 6)
- PAPLN (papilin, proteoglycan like sulfated glycoprotein)
- BEST1 (bestrophin 1)
- NUDT17 (nudix hydrolase 17)
- COP1 (COP1 E3 ubiquitin ligase)
- MROH8 (maestro heat like repeat family member 8)
- PCGF5 (polycomb group ring finger 5)
- MAF (MAF bZIP transcription factor)
- C19orf85 (chromosome 19 open reading frame 85)
- C3orf18 (chromosome 3 open reading frame 18)
- ZNF787 (zinc finger protein 787)
- HDAC8 (histone deacetylase 8)
- SKIC2 (SKI2 subunit of superkiller complex)
- STX18 (syntaxin 18)
- H6PD (hexose-6-phosphate dehydrogenase/glucose 1-dehydrogenase)
- VPS35L (VPS35 endosomal protein sorting factor like)
- CDKN1C (cyclin dependent kinase inhibitor 1C)
- PHYKPL (5-phosphohydroxy-L-lysine phospho-lyase)
- GABRB3 (gamma-aminobutyric acid type A receptor subunit beta3)
- SYS1 (SYS1 golgi trafficking protein)
- ADPRM (ADP-ribose/CDP-alcohol diphosphatase, manganese dependent)
- UNKL (unk like zinc finger)
- PTAFR (platelet activating factor receptor)
- CCND2 (cyclin D2)
- STT3B (STT3 oligosaccharyltransferase complex catalytic subunit B)
- SLC8A1 (solute carrier family 8 member A1)
- NOMO1 (NODAL modulator 1)
- DPPA2 (developmental pluripotency associated 2)
